CPC005 MCF7 24H-trichostatin a-10.0
Homo sapiens, Enrichr library LINCS L1000 Chem Pert

Set type: genes differentially expressed after treatment with a drug or compound
Resource: https://clue.io/

Up-regulated or higher (91):
- ABCC3 (ATP binding cassette subfamily C member 3)
- ABCF3 (ATP binding cassette subfamily F member 3)
- ACADL (acyl-CoA dehydrogenase long chain)
- ACO2 (aconitase 2)
- ACOT9 (acyl-CoA thioesterase 9)
- ADAM23 (ADAM metallopeptidase domain 23)
- ADSL (adenylosuccinate lyase)
- AK2 (adenylate kinase 2)
- ALDH3A2 (aldehyde dehydrogenase 3 family member A2)
- ANKMY2 (ankyrin repeat and MYND domain containing 2)
- APBB2 (amyloid beta precursor protein binding family B member 2)
- APOOL (apolipoprotein O like)
- ARHGAP28 (Rho GTPase activating protein 28)
- ARTN (artemin)
- AURKA (aurora kinase A)
- AVP (arginine vasopressin)
- BABAM2 (BRISC and BRCA1 A complex member 2)
- BAP1 (BRCA1 associated deubiquitinase 1)
- BCL6 (BCL6 transcription repressor)
- BEST2 (bestrophin 2)
- C10orf95 (chromosome 10 open reading frame 95)
- C11orf71 (chromosome 11 open reading frame 71)
- C2CD2L (C2CD2 like)
- CA12 (carbonic anhydrase 12)
- CACNA1D (calcium voltage-gated channel subunit alpha1 D)
- CACNA1F (calcium voltage-gated channel subunit alpha1 F)
- CCDC144A (coiled-coil domain containing 144A)
- CCNA1 (cyclin A1)
- CCNA2 (cyclin A2)
- CCT6A (chaperonin containing TCP1 subunit 6A)
- CEP68 (centrosomal protein 68)
- CEP85 (centrosomal protein 85)
- CHRD (chordin)
- CHRNA2 (cholinergic receptor nicotinic alpha 2 subunit)
- CLU (clusterin)
- CORO1A (coronin 1A)
- CPNE6 (copine 6)
- CRH (corticotropin releasing hormone)
- CTNNA1 (catenin alpha 1)
- DDAH1 (dimethylarginine dimethylaminohydrolase 1)
- DGCR8 (DGCR8 microprocessor complex subunit)
- DHRS12 (dehydrogenase/reductase 12)
- DLGAP1 (DLG associated protein 1)
- DNAJC16 (DnaJ heat shock protein family (Hsp40) member C16)
- DSG2 (desmoglein 2)
- DST (dystonin)
- EDA (ectodysplasin A)
- ELAVL4 (ELAV like RNA binding protein 4)
- EN2 (engrailed homeobox 2)
- ENSA (endosulfine alpha)
- FAM234B (family with sequence similarity 234 member B)
- FEZ2 (fasciculation and elongation protein zeta 2)
- FYN (FYN proto-oncogene, Src family tyrosine kinase)
- GADD45A (growth arrest and DNA damage inducible alpha)
- GALR2 (galanin receptor 2)
- GGA2 (golgi associated, gamma adaptin ear containing, ARF binding protein 2)
- GHR (growth hormone receptor)
- GRK6 (G protein-coupled receptor kinase 6)
- GTF2H3 (general transcription factor IIH subunit 3)
- HAB1
- HMOX2 (heme oxygenase 2)
- IGF1R (insulin like growth factor 1 receptor)
- IGHM (immunoglobulin heavy constant mu)
- IL1R1 (interleukin 1 receptor type 1)
- KAZN (kazrin, periplakin interacting protein)
- KCNF1 (potassium voltage-gated channel modifier subfamily F member 1)
- KDM6A (lysine demethylase 6A)
- LIMCH1 (LIM and calponin homology domains 1)
- MAP3K4 (mitogen-activated protein kinase kinase kinase 4)
- MIA2 (MIA SH3 domain ER export factor 2)
- NOTCH1 (notch receptor 1)
- NSG2 (neuronal vesicle trafficking associated 2)
- NUP62 (nucleoporin 62)
- OGFRL1 (opioid growth factor receptor like 1)
- PLS1 (plastin 1)
- PPIG (peptidylprolyl isomerase G)
- PPP6R1 (protein phosphatase 6 regulatory subunit 1)
- PTK2B (protein tyrosine kinase 2 beta)
- PTPRF (protein tyrosine phosphatase receptor type F)
- RAB3GAP2 (RAB3 GTPase activating non-catalytic protein subunit 2)
- REX1BD (required for excision 1-B domain containing)
- RMC1 (regulator of MON1-CCZ1)
- SLC25A4 (solute carrier family 25 member 4)
- SNX6 (sorting nexin 6)
- TAF7L (TATA-box binding protein associated factor 7 like)
- TEDC2 (tubulin epsilon and delta complex 2)
- VCAM1 (vascular cell adhesion molecule 1)
- ZNF586 (zinc finger protein 586)
- ZNF821 (zinc finger protein 821)
- ZNF91 (zinc finger protein 91)
- ZXDB (zinc finger X-linked duplicated B)

Down-regulated or lower (82):
AASDHPPT, ACTR5, ADAM11, ADD3, ADSL, AGK, AKAP13, AMD1, APPBP2, ARHGAP25, ASXL2, ATP6V1D, ATP9A, BBIP1, BBS4, BCLAF1, BLK, BMP4, BMP7, BPHL, CABIN1, CALHM2, CCHCR1, CD244, CD44,
CD47, CDH3, CEND1, CHRNA5, CHRNA6, COA1, COL19A1, CROCC, CYP1A1, DAXX, DBP, DDX43, DEGS1, DNAH17, DNAI2, DNAJC4, EBP, ENOPH1, EXT1, FGFR2, FKBP1A, FRMPD1, GLOD4, GNPAT, GPATCH3,
HLA-DMA, HLF, HLTF, HSDL2, INTS15, JPT2, KNG1, MYL9, NCK2, NOSIP, NPAS2, NR3C1, POLD4, POLG2, RAB3GAP1, RAC2, RFC2, RFX5, SHB, STAT5B, TAF11, TAF6, TAOK2, TCERG1, TIMM17B,
TMCO1, TSPAN3, UBE3C, USP14, VAV3, ZNF768, ZNRF4
